BRD-A62184259_-666_MCF7_24.0_h_10.0_um
Homo sapiens, Harmonizome dataset LINCS L1000 CMAP Signatures of Differentially Expressed Genes for Small Molecules

Set type: small molecule perturbation
Association: gene-small molecule associations by differential expression of gene following small molecule perturbation
Measurement: gene expression by L1000 assay

Increased expression (74):
- 1060P11.3
- ABHD4 (abhydrolase domain containing 4, N-acyl phospholipase B)
- ALDH2 (aldehyde dehydrogenase 2 family member)
- AQP3 (aquaporin 3 (Gill blood group))
- AREG (amphiregulin)
- ATP1B1 (ATPase Na+/K+ transporting subunit beta 1)
- AUTS2 (activator of transcription and developmental regulator AUTS2)
- BCL6 (BCL6 transcription repressor)
- CADM1 (cell adhesion molecule 1)
- CCND2 (cyclin D2)
- CELF2 (CUGBP Elav-like family member 2)
- CHD9 (chromodomain helicase DNA binding protein 9)
- CKB (creatine kinase B)
- CLIC3 (CLIC family member 3)
- CLTB (clathrin light chain B)
- CNR1 (cannabinoid receptor 1)
- DDX3Y (DEAD-box helicase 3 Y-linked)
- DLX2 (distal-less homeobox 2)
- DNAJC6 (DnaJ heat shock protein family (Hsp40) member C6)
- DST (dystonin)
- DUSP1 (dual specificity phosphatase 1)
- EFEMP1 (EGF-like fibulin extracellular matrix protein 1)
- ELN (elastin)
- ENC1 (ectodermal-neural cortex 1)
- EPHA3 (EPH receptor A3)
- FLRT3 (fibronectin leucine rich transmembrane protein 3)
- FNDC3B (fibronectin type III domain containing 3B)
- FZD5 (frizzled class receptor 5)
- GADD45B (growth arrest and DNA damage inducible beta)
- H1-2 (H1.2 linker histone, cluster member)
- H2AC6 (H2A clustered histone 6)
- H2BC21 (H2B clustered histone 21)
- H2BC4 (H2B clustered histone 4)
- H3-3B (H3.3 histone B)
- H4C8 (H4 clustered histone 8)
- HOPX (HOP homeobox)
- ID2 (inhibitor of DNA binding 2)
- ID4 (inhibitor of DNA binding 4)
- IGFBP3 (insulin like growth factor binding protein 3)
- KDM5D (lysine demethylase 5D)
- KLF10 (KLF transcription factor 10)
- KLF4 (KLF transcription factor 4)
- LDHB (lactate dehydrogenase B)
- LIMA1 (LIM domain and actin binding 1)
- LIMCH1 (LIM and calponin homology domains 1)
- LMO3 (LIM domain only 3)
- MAOA (monoamine oxidase A)
- MIR22HG (MIR22 host gene)
- MMP12 (matrix metallopeptidase 12)
- NEBL (nebulette)
- PCDH9 (protocadherin 9)
- PCF11 (PCF11 cleavage and polyadenylation factor subunit)
- PDE4D (phosphodiesterase 4D)
- PDZK1IP1 (PDZK1 interacting protein 1)
- PPAT (phosphoribosyl pyrophosphate amidotransferase)
- QKI (QKI, KH domain containing RNA binding)
- RAB3GAP1 (RAB3 GTPase activating protein catalytic subunit 1)
- RIOK3 (RIO kinase 3)
- RRP12 (ribosomal RNA processing 12 homolog)
- RUFY3 (RUN and FYVE domain containing 3)
- S100A8 (S100 calcium binding protein A8)
- SCG2 (secretogranin II)
- SCYL3 (SCY1 like pseudokinase 3)
- SIK1 (salt inducible kinase 1)
- SLC22A4 (solute carrier family 22 member 4)
- SLC35F2 (solute carrier family 35 member F2)
- STK38L (serine/threonine kinase 38 like)
- TGM2 (transglutaminase 2)
- THBD (thrombomodulin)
- TLK2 (tousled like kinase 2)
- TUFT1 (tuftelin 1)
- TXNIP (thioredoxin interacting protein)
- TXNL4B (thioredoxin like 4B)
- YTHDC1 (YTH N6-methyladenosine RNA binding protein C1)

Decreased expression (68):
- AMIGO2 (adhesion molecule with Ig like domain 2)
- APEX1 (apurinic/apyrimidinic endodeoxyribonuclease 1)
- ASNS (asparagine synthetase (glutamine-hydrolyzing))
- B3GNT1
- BAG3 (BAG cochaperone 3)
- BDH1 (3-hydroxybutyrate dehydrogenase 1)
- CA12 (carbonic anhydrase 12)
- CANT1 (calcium activated nucleotidase 1)
- CRYZ (crystallin zeta)
- CSK (C-terminal Src kinase)
- CTTN (cortactin)
- CXCL12 (C-X-C motif chemokine ligand 12)
- DCTPP1 (dCTP pyrophosphatase 1)
- DDIT4 (DNA damage inducible transcript 4)
- DHCR7 (7-dehydrocholesterol reductase)
- DPYSL2 (dihydropyrimidinase like 2)
- EBP (EBP cholestenol delta-isomerase)
- EIF4EBP1 (eukaryotic translation initiation factor 4E binding protein 1)
- ELP1 (elongator acetyltransferase complex subunit 1)
- ESR1 (estrogen receptor 1)
- ESYT1 (extended synaptotagmin 1)
- FDFT1 (farnesyl-diphosphate farnesyltransferase 1)
- G6PD (glucose-6-phosphate dehydrogenase)
- GRN (granulin precursor)
- HSP90AB1 (heat shock protein 90 alpha family class B member 1)
- HSPA1A (heat shock protein family A (Hsp70) member 1A)
- HSPA8 (heat shock protein family A (Hsp70) member 8)
- IDI1 (isopentenyl-diphosphate delta isomerase 1)
- IGFBP2 (insulin like growth factor binding protein 2)
- IL17RB (interleukin 17 receptor B)
- INSIG1 (insulin induced gene 1)
- ITGAE (integrin subunit alpha E)
- LAPTM4B (lysosomal protein transmembrane 4 beta)
- LIPA (lipase A, lysosomal acid type)
- MAGED2 (MAGE family member D2)
- MDK (midkine)
- METTL3 (methyltransferase 3, N6-adenosine-methyltransferase complex catalytic subunit)
- MSMO1 (methylsterol monooxygenase 1)
- MTMR4 (myotubularin related protein 4)
- NHP2 (NHP2 ribonucleoprotein)
- NME4 (NME/NM23 nucleoside diphosphate kinase 4)
- NUPR1 (nuclear protein 1, transcriptional regulator)
- PCLAF (PCNA clamp associated factor)
- PIR (pirin)
- PKM (pyruvate kinase M1/2)
- POLR2I (RNA polymerase II subunit I)
- PRSS23 (serine protease 23)
- PTP4A2 (protein tyrosine phosphatase 4A2)
- RAB31 (RAB31, member RAS oncogene family)
- RFX5 (regulatory factor X5)
- RPS11 (ribosomal protein S11)
- SCD (stearoyl-CoA desaturase)
- SCGB1D2 (secretoglobin family 1D member 2)
- SCGB2A1 (secretoglobin family 2A member 1)
- SPDEF (SAM pointed domain containing ETS transcription factor)
- SQLE (squalene epoxidase)
- STMN1 (stathmin 1)
- TBC1D9 (TBC1 domain family member 9)
- THBS1 (thrombospondin 1)
- TIMELESS (timeless circadian regulator)
- TPBG (trophoblast glycoprotein)
- TUBA1A (tubulin alpha 1a)
- TUBB (tubulin beta class I)
- TUBG1 (tubulin gamma 1)
- TWF2 (twinfilin actin binding protein 2)
- WDTC1 (WD and tetratricopeptide repeats 1)
- XBP1 (X-box binding protein 1)
- XPOT (exportin for tRNA)
